Organism: Rattus norvegicus
Source: Enrichr library DrugMatrix
Set type: genes differentially expressed in rat or human cells and tissues after a compound
Resource: https://ntp.niehs.nih.gov/drugmatrix/

Up-regulated or higher (300):
Atp5mc3, Rpl18, Akr1c14, Ubqln1, Pfdn5, Slc38a2, Ehhadh, Gda, Uqcrh, Itih4, Rnf10, Fads2, Srsf5, Herpud1, Cth, Decr1, Sdcbp, Tars1, Dclre1a, Ndufs7, Ywhah, Lss, Npc2, Hspa8, Nit2,
Zfp469, Sts, Cyp51, Kgd4, Hpn, Rnase4, Mrpl32, Bckdhb, Dgat2, Ndufb8, Cyp1a2, Pxmp2, Selenow, Hacl1, Tmem11, Atp5f1d, Lrpap1, Akr1c3, Mrps12, Rbis, Mrpl9, Myo9b, Psmb10, Aldh6a1, Rps19,
Mvk, Psmb7, Tmem205, Ibsp, Upb1, Slc22a1, Cxcl9, Nlgn2, Adora3, Tmem14c, Hsd17b2, Rnf128, CES5, Lcat, UGT1A6, Gsta3, Lactb2, Swi5, Rps10, Psma2, Scarb1, Glyatl2, Acaa1b, Apoc1, Dpys,
Adhfe1, Rpl35a, Rpl10a, Lrp1, Mgmt, Rps3a, Cdc50a, G6pc1, Dram2, Cavin3, Ca2, Tcp1, Pitpnb, Ugdh, Dpp4, Ctsl, Glul, Rps6, Slc38a3, Prpsap2, Mtarc2, Rcl1, Lig1, Nptxr, Tmem256,
Hmox1, Rpl12, Rps20, Sqor, Mrps35, Enc1, Pah, LOC120101643, Emc2, Fads1, Pecr, Ccl6, Srd5a1, Psmd2, Ube2l6, Pmpca, Timm13, Depp1, Clu, Slco2b1, Acss2, Igfbp2, Gstt3, Zfp354a, Etfb,
Prodh2, Rps8, Ppp2cb, Ndufa5, Cops4, Wbp1l, Gnb1, Slc25a10, Nupr1, Puf60, Gsta2, Atp5f1a, Fabp2, Eif5, Acy1, Crat, Pgrmc2, Ndufs2, Alas1, Snrnp25, Perp, Atp6v1c1, Tollip, Pemt, Nqo1,
Acaa2, Atp2b1, Churc1, Cox18, Pccb, Sert1, Kmt2b, Furin, Ncl-ps1, Plpp3, Wfdc2, Cyp8b1, Fam111a, Glod5, Ran, Slc25a30, Apoa5, Oaf, Rps11, Tbca, Adtrp, Cp, Klf9, Nudt4, Mrps16,
Slc25a25, Fkbp11, Egfr, Nit1, Serpina10, Hadhb, Cmc1, RGD1565157, Scp2, Slc27a2, Sult2a1, Plau, Tat, Acat1, Atp5po, Grhpr, Akap4, Clpp, Gc, Med1, Pkdcc, Suclg1, Tmem135, Ephx1, Tmed7,
C3, Stmn1, Slc22a18, Abhd2, Mgat3, Txn1, Cstb, Ppcs, Zfand6, Snw1, Prph, Gdf15, Fabp1, Mtch2, Mien1, Sptbn1, Pld2, Rpl32, Aldh3a2, Ppp1ca, Fabp7, Ctsh, Rps17, Acsl4, Kcna2,
Pabir1, Zp3, Rarres2, Hibadh, Polg2, Ndufb5, Tacr1, Pgk1, Pck1, Cyp7a1, Sc5d, Pttg1ip, Cul3, Osgin1, Nr1h4, Stap2, Plin3, Alb, Rmp24, Rbbp7, Ivd, Hmgcs1, Akr7a3, Stat3, S100a16,
Fhit, Slc6a12, Mrpl53, Eef1b2, Clpx, Kctd6, Tsku, Eci3, Trap1, Oplah, Acadvl, Prlr, H1f0, Pyroxd2, Hnrnpf, Cd3d, Ube2f, Wdr13, Emc3, Pmvk, Acsm2, Hrk, Rpl23, Cmbl, Tmem150a,
Mfsd2a, Ei24, Prdx1, Araf, Plekhb1, Cox7a2l, Fth1, Hspe1, Acadl, Stt3b, Cln8, Cpt1a, Rnf5, P4hb, Pnpla2, Hadh, Ube2g2, Msmo1, F5, Acadm, Acox2, Amfr, Dus1l, Apoe, Mvd

Down-regulated or lower (300):
Tpt1, Fmo1, Pnp, Pop7, Atp5mc1, Vdac2, Cisd3, Eif4a1, Vtn, Tst, Rpl6, Ethe1, Khk, Hprt1, Pts, Comt, Hspa5, Pfkfb1, Fbp1, Plg, Cept1, Clec4f, Gdi2, Cs, Slc2a2,
Nrep, HIST1H4B, Acp3, Slc10a1, Cela1, Bkgd, Uox, Adh1c, Stac3, HSD3B, Serp1, Spp2, Ppif, Azgp1, Ak3, C18h18orf32, Cfi, Ccdc80, Sult1e1, Crem, Sar1b, Dnaja2, Cd302, Sumo3, Snrnp27,
Ube2j2, Sod1, Spcs3, Bola1, Orm1, Ece1, Pdia3, Sypl1, Cyp3a9, Enpep, Creld2, Acyp1, Khdc4, A2m, Gclm, Hsd17b6, Cyp2e1, Hmga2, Fcna, Osbpl9, Cdc42, Ephx2, Asgr1, Dcxr, Tm4sf4,
Ldhal1, Serping1, Akr1a1, Enpp1, Mal2, Mbtps1, Snx5, Clybl, Cyp3a23-3a1, Acly, Cyp2c6, Zfp36l1, Rpl39, Ppp1cc, Ctbp1, Pigr, Sec11a, Ces1e, RGD1564906, Tmem50a, Apcs, Raly, Abcb11, Fgb, Rpl10,
Prdx4, Timm8a1, Urah, Nherf1, Cox5a, Gucy1b2, Dnase1l3, Aopep, Psmb3, Ppp1r3c, Insig2, Tmed10, Nipsnap3a, Hao2, Mgst1, Mcee, Cycs, Ift38, Ccdc126, Vdac3, Tspan12, Rab11a, Ier2, Clp1, Map2k5,
Pon1, Dpyd, Bsg, Serpina3n, Pxmp4, Mrps7, Arg1, Tnfsf12, Cyp2c22, Tle1, Csrp1, Ctsc, Cyp4f6, Zfx, Cisd1, C4bpa, Fh, Apoa1, Calm2, Plrg1, Haao, Tsc22d1, Proc, Rrp7a, Banf1,
Ang, Mrpl15, Serpina3c, Use1, Shmt2, Hnrnpk, Ndufb2, Irf2bpl, Cdh1, Cxcl12, Tyrobp, Fahd1, Apoa2, Baat, Serpina3m, Mif, Dusp3, Mgat4b, Cyp2a2, G0s2, Cdo1, Asgr2, Gnmt, Lurap1l, Sdc2,
Timm10, Hsd3b7, Hp, Rdh5, Hrg, Rps15, Esd, Ftcd, Serpini2, Kynu, Retsat, Yipf1, Nr0b2, RT1-Da, Ssr2, Dio1, Arf4, Rpsa, Gjb1, Bcas2, Cbs, Lamp1, Psmg1, Tmed9, Gbe1,
Tmbim6, Rida, Stard10, Pfdn2, Ostf1, Ldha, Rnd2, Kmo, Tfam, Aifm1, C1galt1c1, Rbp1, Mpc1, Gclc, Bri3, RGD1561181, Helz2, Dmgdh, Psmc5, Pdia4, Adi1, LOC366772, Dab2ip, Vps51, Akr1d1,
Gck, Trappc13, Sult1a1, Id3, Selenop, Cyp3a18, Nipsnap1, C4bpb, Rab5if, Pgap6, Rheb, Icam1, Smad5, Psma5, Slc25a3, Il1rap, Agxt2, Canx, Rnpc3, Tnf, Gamt, Babam2, Hhex, Aox1, Etnk1,
Abhd14b, Cyb5a, Manf, Vegfa, Alad, Smim14, Ugt2b15, SULT1C1, Dnajc3, Ccdc47, Vps25, Sdhb, Ahcy, Gldc, Isca2, Cyp2c11, Ces1c, Avpr1a, Msrb1, Cd14, Pgam1, Mpst, Bnip3l, Oas1k, Fasn,
Tmem176a, Csad, Ca3, Gnpnat1, Enpp2, Tmem97, Sec23b, Gstm1, Btg2, Lipc, Nedd8, Psma1, Prkd3, Popdc2, Echs1, Ssna1, Uso1, Itih3, Otc, Ddc, Pon2, Hmgn1, Maob, Tmed2, Sephs2

Set: Ethanol-3000 mg/kg in Saline-Rat-Liver-3d
